Organism: Homo sapiens
Source: Harmonizome dataset LINCS L1000 CMAP CRISPR Knockout Consensus Signatures
Set type: gene perturbation
Association: gene-gene associations by differential expression of gene A following perturbation of gene B
Measurement: gene expression by L1000 assay

Increased expression (250):
CXCL14, FABP4, RGS5, LSM5, KRT7, ISG15, CD36, CRABP1, HSPA1A, RTN2, EEF1A2, HSPB1, TFPI, NKX2-1, RET, MX2, MT1E, SLC39A8, IFI27, PLK1, ASPN, HSPB8, MT1X, KLF6, MTUS1,
ENPP1, KRT8, PSMA7, HEY1, AKAP12, TMT1A, KRT18, ACKR3, SCAND1, MT1H, LGALS3BP, ISG20, MT2A, CCNA2, CLTB, HOMER1, MT1F, UCP2, SCGB2A2, GNG11, MATN2, DNAJA3, IFRD2, GOLGA8A, TENT5A,
MCAM, SLC43A3, COL10A1, SQSTM1, PFKFB3, COL14A1, LAMP5, SCGB2A1, ADGRF5, GNAS, LIMCH1, L1CAM, TSPAN3, MT1HL1, U2AF1, MFAP5, DIO1, SPP1, SASH1, TPBG, THBS1, MARCKSL1, MIR22HG, COL9A3, MFAP2,
RGS13, PLS3, MYO1B, CRIP1, PLAAT3, SULT1A2, DST, LCP1, FBXO2, LY6E, ETS2, POSTN, THBS2, BTG3, IFI6, TSPAN13, LOXL2, AMDHD2, PELI1, PIEZO2, FRZB, GOLGA8H, NEFM, AKAP8, FNBP1L,
RNF128, CCN2, TNNT1, TXLNA, FHOD1, TPPP3, MX1, SEMA6A, GCH1, DCLK1, SULT1A1, QPRT, TUBB2B, EDN3, COL16A1, IGF1R, GNAI1, CCL21, ID1, AHR, DAXX, MKNK2, MAPKAPK2, LAMA2, ASCL1,
THBS4, TAC1, RUVBL1, CXADR, PDGFRL, SRM, CDKN1A, RBMS1, PAPSS2, CGA, THBD, POR, CPNE1, PPP1R16B, TSEN34, ADH1B, DMD, SLC75A1, SRPX, GREM1, TENM3, IFIT1, OLFM1, FOXO1, PEG3,
PLIN2, ANOS1, BCAR3, CTSC, SPHK1, PDGFD, DBN1, SLC20A1, CXCR4, GNG5, ELK3, EZR, MEOX2, COX5A, ID3, SOWAHC, EIF5A, MBD2, GAB2, SCUBE2, POGLUT2, LPCAT1, MSX1, ADRM1, CSK,
ADIRF, ADIPOQ, TIMP3, MGLL, HNRNPM, ZNF706, UBE2S, CD93, CCNB1, EVA1B, SDC2, MAB21L2, OXTR, NAV2, STK10, CEACAM5, OASL, IRF7, CDK9, RASIP1, ADRA2A, ELF1, POLR3G, PPA1, CXCL2,
ISLR, PTPRC, LAPTM4B, PODXL2, SCNN1B, CYB5R2, PLK3, PROCR, XIC, CYP4B1, COMP, PLOD3, MT1M, KLF2, MVP, NNMT, THPO, TP53BP2, PDLIM3, MMP15, ISYNA1, MAB21L1, C3orf52, CCL19, MT1G,
OLFML2A, PLXNA1, UBFD1, RFTN1, CHGB, CDH5, FNDC3B, RGS16, FABP5, ACAA1, BLTP2, RUNX1T1, CLDN5, FBXL12, TXNL4A, LMCD1, GMDS, FHL2, CPE, ARPC1B, FMO2, SLIT1, ABCF3, CACNA2D2, PCOLCE

Decreased expression (246):
LTF, S100A8, S100A9, RPS4Y1, CSTA, PLBD1, MYB, LCN2, SERPINE2, CHI3L1, CSRP3, LEF1, HBD, STEAP1, TACSTD2, ALOX5AP, ACP3, ALDH2, TPSAB1, CST7, CYP1B1, PRKCB, KDM5D, NCF2, MNDA,
TNFAIP2, TARP, FIS1, IPO13, IGFBP5, RNF167, BPI, MMP1, SLC7A7, FGR, PI3, CXCL5, EIF1AY, S100A12, KLK11, OLFM4, DEFA4, ZBTB18, MS4A3, ALOX5, NUSAP1, MMP8, COL1A2, CYBB, RXRA,
CSGALNACT1, TMEM158, ITGAM, CEACAM8, PPP3CB, MAL, SLC4A1, ZFP36L2, ADO, DEFB1, COG5, PRUNE2, FCN1, CD48, RNASE3, NAV3, CLEC5A, MSMB, RPS5, ACSM3, GCA, RDH11, CXCL1, CD9, BPGM,
PTPN22, RASGRP1, KRT6A, GATM, NEO1, SLC44A4, GCLC, SGMS1, SLC37A4, CLC, ATP2B4, NKX3-1, GZMA, AHSP, SERPINB2, RNASE2, CENPU, ALAS2, SLC15A2, GJA1, H1-0, FCER1A, FXYD2, LTA4H, APOBEC3G,
CD177, DRC9, MMP7, SH3BGRL, MGAM, TADA2A, FGFR3, BIN2, LRIG1, ABCC4, CHAC1, CDK14, UAP1, CKAP4, CCR2, NPY, NKG7, FCGR3B, ENO2, CRYL1, ENC1, PDZK1IP1, CD8A, XCL1, TMEM14B,
DPY19L2P2, NIBAN1, CD84, EIF2AK2, GSAP, LST1, COPS7A, ADD3, SLC16A1, KLK2, TSPAN6, GZMH, IL2RB, CLGN, TTC3, IL1RN, PPP1R3C, CD3E, BTN3A1, IL2RG, RERE, SLC26A2, COX7A2L, TFEC, RAD23B,
TKTL1, CD2, PLCB1, SLC3A1, RNASE6, MFF, FAM117A, LGALS2, KLK10, ATP6V1D, KDELR3, LGALS3, CRYBG1, SLC7A8, SNCA, SCD, TLR1, DNAJC9, CAV1, FCGR2B, IGSF6, PGD, TRAPPC3, KRCC1, MPP1,
EFNB2, KLK6, GALNT3, ATXN1, TRIB2, MAPK1, NFE2, SPRR1B, AKR1C3, SERINC5, DNMBP, FBXL5, ORC5, RARRES1, KLRD1, CXCL11, FAM111A, SH3GL3, MFHAS1, ALAD, CHI3L2, KMO, CCNB2, DAZAP2, DNTT,
GPR65, CD3D, KLK3, RBX1, FBXW2, BASP1, MAMLD1, CHIT1, MZB1, CASC3, FXYD3, RACGAP1, NEK2, ACO1, AMPD3, ZKSCAN1, PRF1, HMGCS2, FCER1G, ANPEP, PSIP1, BNIP3, CXCL10, SSX1, SLPI,
DOP1B, VTCN1, SDHAF3, PSMD10, PDP1, EPB42, CTSS, TARBP1, NDP, NBL1, SIRPA, NRN1, CD300A, CWH43, GALNT7, AQP9, PRKAG1, ALDH3A1, LSP1, SMG7, CD1E

Gene set: HTR2C
5-hydroxytryptamine (serotonin) receptor 2C, G protein-coupled. This gene encodes a seven-transmembrane G-protein-coupled receptor. The encoded protein responds to signaling through the neurotransmitter serotonin. The mRNA of this gene is subject to multiple RNA editing events, where adenosine residues encoded by the genome are converted to inosines. RNA editing is predicted to alter the structure of the second intracellular loop, thereby generating alternate protein forms with decreased ability to interact with G proteins. Abnormalities in RNA editing of this gene have been detected in victims of suicide that suffer from depression. In addition, naturally-occuring variation in the promoter and 5' non-coding and coding regions of this gene may show statistically-significant association with mental illness and behavioral disorders. Alternative splicing results in multiple different transcript variants. [provided by RefSeq, Jan 2015] (NCBI Entrez Gene Database, 3358)
Link: https://ncbi.nlm.nih.gov/gene/3358
